Organism: Rattus norvegicus
Source: Enrichr library Aging Perturbations from GEO
Set type: genes differentially expressed between older and younger samples
Resource: http://www.ncbi.nlm.nih.gov/geo/

Up-regulated or higher (327):
Znrf2, Urah, Akr1c1, Echdc1, Sarnp, Osgin1, Rpl4, Rps4x, Ctsh, Cth, Fkbp4, Mocs2, Stra6l, Slc28a2, Hsd17b13, Mgst1, Dnase2b, Slc17a3, Cct4, Pabpc1, Slc41a2, Tmem140, Serbp1, Rps29, Ccl5,
Acly, Itih3, Ran, Map2k3, Rpl15, Cyp2a1, LOC100363838, Rps15a, Hspd1, Ssx2ip, Serpina4, Ndufb2, LOC100361467, Nfil3, Ifi27, Polg2, Hbb-b1, Gstp1, Vkorc1, Hjv, Glrx3, Man1a1, Hnrnpab, Ppa1, LOC100362543,
Anp32a, Ptprd, Cyp2e1, S1pr1, Eno1, Ppp2r5a, Atp5pd, Cpt2, Sub1, Dnajc19, Ehhadh, Rpl27a, Gsta3, Fyco1, Dgat2, Fdx1, Hal, Rps19, Cct3, Fabp5, Gsta1, Asl, Rps17, Lipa, Inpp5b,
LOC690768, Cyb5r3, Angptl4, G6pd, Hnrnpa0, Bst2, Rps18, Acsl4, Manf, Ndufv2, Atp5f1b, Ndufb9, Agpat2, Rpl26, Tsku, Pzp2, Rpl7a, Fgg, Ethe1, Hprt1, Creg1, Pnpla3, HBA1, Rps3, Rpl28,
Cnbp, Hsp90aa1, Prodh2, Slc34a2, Rpl18, Rpl23a, Trim24, Ifi27l2a, Fau, Aldh9a1, Sall1, Tubb2a, Rps6, Rpl6, Rpl7, Eef1b2, Scd, Shfl, Adh1c, Eif3m, Cept1, LOC100360828, Timp3, P2ry2, mt-Nd1,
Pdk4, Cers2, Rnf14, Rpp21, Actb, Nae1, Serpina6, Apoa2, Ptges3, Fetub, Hspe1, Litaf, Sod1, Ppp1r3c, Serpinb9b, Hsph1, Pgk1, Cdc50b, Kdelr2, Insig1, Csde1, Tent5a, Rpl10a, Rps14, Cyp2c12,
Naca, Aass, Rps8, Igfals, Eci3, Polr2b, U2af1, Glrx, Ets2, Eif4a1, Rps21, Eef2, Pnrc1, Bhmt, Rpl17, Actg1, Atf5, Tuba4a, Fh, Mdh1, Sc5d, Elob, Rpl13a, Rab38, Zscan26,
Rpl19, Arln, Hspa8, Krt18, Ddhd1, Gstk1, A1bg, C6, Sult2a6, Plaat3, Fabp1, Apoc4, mt-Nd2, Rtn4, Kng1, Ugt2b34, Eif3h, Hsp90b1, Fdps, Rrbp1, Fcgr2al1, Ddx1, Ywhag, Hnrnpc, Sult1b1,
LOC100360491, Alcam, Cox7a2, Elovl6, mt-Cytb, Rps24, Mttp, Cyp51, Ubb, Rps20, Cald1, Kng2, Fbxo3, Hspa5, Rpl8, Akr1c14, Rpl38, Ndufa12, Rpl29, Hsp90ab1, Apom, Lactb2, Apoc2, Gapdh, Ppp2r1b,
Rps3a, Clec4f, Enpep, Srd5a1, Rps23, Hexa, Rpl12, Wsb1, Rack1, Rps10, Kmo, mt-Co1, Ugt2b1, Tars1, Serpina1, Ass1, Gpx1, Fasn, LOC257642, Rpl36a, Hp, Apob, Acss2, Iah1, Apoc3,
Pebp1, Crot, Ubc, LOC683399, Tf, LOC501038, Ifitm1, Idi1, Abcg3l4, Rpl35, Tuba1c, Aadac, Tpt1, Rpsa, Rpl27, Rpl5, Sccpdh, Rnf125, Inhca, Btf3, Rpl22, Hebp1, Hpd, Apmap, Rps15,
Cyp2c7, Cyp3a9, Clpx, Azgp1, Lipc, Hbb-bt, Rarb, Rps11, Lta4h, Rpl18a, Ppid, Rps27a, Rps25, Acsl5, Pgpep1, Rps9, Eef1a1, Snx3, Rps12, Prlr, Sdc1, Ambp, C3, Ndufb5, G0s2,
Gckr, A1I3, Cavin3, Rpl32, Acsm2, Rpl31, Dhcr7, Rpl3, Nfe2l2, Eef1a1l2, mt-Co2, Tfrc, Gda, Ccdc125, Rabggtb, Plin3, Onecut1, Rps7, Apoa1, Nme2, Agtr1a, Ybx1, Rpl11, Spp2, Hbbl1,
Psmb9, Mif

Down-regulated or lower (272):
Enpp2, Maob, Amy2a3, Fgb, Proc, Dhtkd1, Cyp4a3, Crip2, Nupr1, Ndfip1, Hsd11b1, Tmem150a, Cd302, RT1-Bb, Sh3bp5, Hsd17b2, Cdh17, Mid1ip1, Rcan1, Ctsc, Apoa4, F9, Serpinf2, Pygl, Nr1d1,
Amacr, Hmgcs2, P4hb, Nipsnap3b, Id2, Asgr1, SLCO1A2, Cyp2c11, Spink1, Oat, Sult1c3, Gucd1, Cfhr1, Baat, Cyp4f1, Sdha, Pon2, Acaa2, Mt1a, Tmbim6, Xbp1, Pald1, Map3k12, Retsat, Serinc1,
Hao1, Hsd17b10, Cdo1, Sult1e1, Cyp2c13, RT1-S3, Gulo, LOC680367, Ca3, Errfi1, Zfyve21, Upb1, Inmt, Rbp4, Rgn, Asgr2, Mug1, Cyp8b1, Rdh7, Rbbp4, Gnmt, Mbl2, Gpld1, Gde1, Cxcl12,
Cpt1a, Ces1c, C1s, Ces1d, Cd74, Hpx, H6pd, Nr1d2, Acox1, Hsd3b5, Fads1, Cyb5a, Sdc2, Agmo, Lcat, Hsd17b11, LOC100910973, Acy3, Cyp2d1, Pbld1, Itih2, Ppia, Rpl41, Gstm2, Cpq,
Tmt1b, Gch1, Slco1b2, Klf9, Cnn3, Scp2, Crp, Dusp1, Ttpa, Lect2, Gk, Chpt1, Ccl9, Rida, Ang, Saa4, Thrsp, Rup2l1, Stradb, Slc27a5, C9, Slc2a2, Herpud1, Dedd, Ldha,
Cfhr4, Gstm1, C1r, Cyp2d3, Nudt11, Hibadh, Nr0b2, Ugp2, Mt2, Slc19a2, Akr1c12, Acaa1b, Slc10a1, Sdr42e1, Arg1, Cpb2, Hexim1, Grhpr, Ahcy, Slc22a8, Lbp, Rnase4, Slc13a3, Klkb1, Cat,
Aldh6a1, Glul, Aldh1a1, Ubd, Pgrmc1, Gstt3, Dcxr, Ak4, Hao2, Cyp3a18, Mgat4b, Hamp, Nucb2, Gdf1, Apcs, Phyh, Pdhb, Rarres1, Mup4l1, Slc22a30, As3mt, Serinc3, UGT2B17, Rab18, Dhrs7,
Tob1, Vcp, Apoa5, Pnp, Gjb1, Abcb11, Akr1d1, Stac3, Serpina3m, Aldh3a2, Etnk2, Cd81, Bhlhe40, Ca8, Cfh, Slc25a13, Itm2b, Fabp7, F5, Phyhd1, Aldob, Sqstm1, Cyp7a1, Lyz2, Pah,
Serping1, Myl1, Cfhr2l1, Gclm, Slc37a4, Acadm, Fmo1, Mat1a, Zfp354a, Gsta5, Ndrg2, Amy1, Pdia6, Fn1, G6pc1, Clu, Lonp2, Smim14, Ctnnb1, LOC259245, Col18a1, Tmem59, Rup2, RT1-Da, Dhrs3,
Ephx1, Cyp2a2, Ugt1a7c, Insig2, Aldh7a1, Cyp2d2, Smpdl3a, Obp3, Dnajb9, Vtn, Tdo2, Qdpr, Bdh1, Ptp4a1, Cyp1a2, Fgl1, Hagh, Cyp3a2, Wfdc2, Apon, Spcs3, Tmem176b, Nadk2, Rarres2, Ndufc2,
Fbp1, Serpina3n, Atp5f1c, Itih1, Oaz1, Serpina7, Cxcl1, Tmem176a, Oaf, Otc, Tmem205, Dpt, Aqp9, Dhcr24, Echs1, Igfbp7, Fahd1, Pck1, Cyp2b3, Pros1, Hacl1, Angptl3

Gene set: Rat liver 18 months vs 24 months GSE11097 aging:201
Study: GSE11097
